INHA
Homo sapiens, CM4AI KOLF21J CRISPRi Gene Perturbation Atlas, Harmonizome

Up-regulated genes (290):
DEDD, DSN1, DPF3, WNK2, SERTM2, HEATR6, SACK1A, BTBD19, SLC45A2, ZG16, TBX10, COL6A3, UBA7, CORO6, VWC2L, NFIX, RPF2, GFM2, SPEGNB, DDX47, PODN, PSMD1, AQP1, C21orf91, CSTL1,
EEIG1, INTS4, PITX3, SMIM32, KLF9, SERPINB8, C2CD4B, GRAPL, PHYHIP, ANKRD55, ZAR1L, SRRM5, FGD2, PTK6, LTF, ADRB2, GNPNAT1, CAPN8, LGALS9, NPFF, ANKHD1, LPAR5, UPB1, ENG, IRX3,
CST1, PDGFRB, ZFP2, PLPPR1, AQP3, B3GALT2, CAMTA1, DES, CBX5, BRF2, NMI, SPATA16, AP4M1, ZBTB16, CCDC87, GABRD, SLC35E3, CPED1, SPMIP11, MYO3A, CATIP, UPK1A, IL5RA, P2RX7, MICOS10-NBL1,
RPA2, TPPP, RNF138, NRROS, SH3RF2, UTS2R, CHIT1, GSTA1, JSRP1, GPR6, NOX1, MRC1, RBP4, TRIM15, CFAP141, GC, OR10A2, BTBD3, EIF2B5, TAF7L, IL31RA, CCR6, FAM161B, C3AR1, HRH1,
SAP30L, FARSA, FZD9, ATMIN, MANSC4, CD80, HNRNPH2, NPIPA7, GRIN2C, HCRT, C5orf47, TTC36, LRRN4CL, SMIM5, SLC39A5, UCP3, CIMAP1B, B4GALNT1, ORM2, PEBP4, TMEM82, TRAF3IP3, HDAC8, ADH4, LKAAEAR1,
WFDC11, ZNF527, RAB5C, GPR78, GPR132, LOC112694756, NIPA2, SOX30, LRIT3, LLGL1, MC5R, UGT2A1, DUSP9, TMEM72, ABCA10, PRKD1, TMIGD2, RCBTB1, SLC43A2, MS4A12, SFSWAP, SERPINE3, BDKRB1, LAMB2, GTF3C5,
CSF1R, ALAS1, LSM10, ADTRP, FYCO1, PCDH19, SCRIB, LYAR, MBOAT4, PSKH2, PGBDF, HM13, SMIM17, C3orf49, ROPN1L, OSMR, SLC43A3, ZFP37, NKD2, OXGR1, OLFML1, KANK1, GCDH, UBE2L5, ERCC6L,
TAS2R43, CFAP65, GDPD4, CFHR5, MAGEB17, NTF4, MAP3K7CL, FOXC1, SHE, SLCO6A1, RHCG, NHLH2, DCN, H3C13, MGST3, PSTPIP1, MSMP, ESS2, CEACAM8, SMARCE1, LRRC24, NNMT, CPA4, COL8A1, INHA,
PCP4L1, SLC46A2, FAM229A, KLK7, LYPD5, GCLC, LCNL1, HAT1, TENT5D, MS4A6E, SLC44A4, LCN15, WFDC1, CARD14, SERPINB3, RAB1A, IDUA, EGFLAM, TAGAP, RPL3L, SYT15, HTR1B, THAP2, KNL1, KCNA1,
CRH, NUTM2D, AOC1, HTR3B, SPOP, TTC24, KLHL8, TRAF6, RNF224, IQCN, TCL1A, ASCL3, IL9R, ROBO4, MTHFD1L, CLEC4F, NDUFC2, CMPK1, PNPLA7, RASD2, PXDC1, LGI1, CAMK2A, LAMP5, TMEM191B,
COL11A2, MUSK, YPEL5, PAQR9, ARSF, PFKP, CYP4F12, UQCC2, BORA, KRT86, CATSPERT, KLK12, TRAM1L1, ZNF285, RGR, INSL4, MYOM2, CX3CL1, VCAM1, BYSL, DDX23, CERKL, HAPSTR2, CRACR2B, KCNF1,
OPRM1, ASGR2, TIMM10, TAF9B, LZTFL1, CASR, MYLK2, AMER3, TRPV6, GPR83, STMN2, SPATA45, HSF4, PDE6A, STKLD1
